Gene set: drotaverine
Species: Homo sapiens
Database: Harmonizome dataset LINCS L1000 CMAP Chemical Perturbation Consensus Signatures
Set type: small molecule perturbation
Association: gene-small molecule associations by differential expression of gene following small molecule perturbation
Measurement: gene expression by L1000 assay

Increased expression (8):
- WASHC4 (WASH complex subunit 4)
- COPS7A (COP9 signalosome subunit 7A)
- SIRAL2 (SIR2 antiphage like 2)
- PCP4 (Purkinje cell protein 4)
- AMT (aminomethyltransferase)
- AMD1 (adenosylmethionine decarboxylase 1)
- CASP10 (caspase 10)
- PKIG (cAMP-dependent protein kinase inhibitor gamma)

Decreased expression (10):
E2F2, RRAD, MAGEB1, PCNA, MAMLD1, S100A3, MAGEA1, HAPLN2, MAGEC1, IL11
